# Fluvoxamine (maleate)_NCI-H2030

Organism: Homo sapiens
Source: Harmonizome dataset Tahoe Therapeutics Tahoe 100M Perturbation Atlas
Set type: drug perturbation
Association: gene-drug perturbation associations by differential expression of gene following drug perturbation
Measurement: gene expression by RNA-seq

Fluvoxamine (maleate) perturbation in NCI-H2030 cell line (Tahoe Therapeutics)

Increased expression (100):
- FTH1 (ferritin heavy chain 1)
- MT2A (metallothionein 2A)
- SMOC1 (SPARC related modular calcium binding 1)
- SAMD4A (sterile alpha motif domain containing 4A)
- ARIH1 (ariadne RBR E3 ubiquitin protein ligase 1)
- HIVEP2 (HIVEP zinc finger 2)
- AKAP12 (A-kinase anchoring protein 12)
- UBASH3B (ubiquitin associated and SH3 domain containing B)
- DOCK4 (dedicator of cytokinesis 4)
- ZSWIM6 (zinc finger SWIM-type containing 6)
- GBE1 (1,4-alpha-glucan branching enzyme 1)
- FLNB (filamin B)
- FMNL2 (formin like 2)
- CRIM1 (cysteine rich transmembrane BMP regulator 1)
- PLOD2 (procollagen-lysine,2-oxoglutarate 5-dioxygenase 2)
- PRRC2C (proline rich coiled-coil 2C)
- BRD2 (bromodomain containing 2)
- ERRFI1 (ERBB receptor feedback inhibitor 1)
- HNRNPH1 (heterogeneous nuclear ribonucleoprotein H1)
- WAC (WW domain containing adaptor with coiled-coil)
- SFPQ (splicing factor proline and glutamine rich)
- BASP1 (brain abundant membrane attached signal protein 1)
- TOP1 (DNA topoisomerase I)
- PDE4D (phosphodiesterase 4D)
- HSP90AB1 (heat shock protein 90 alpha family class B member 1)
- HSP90AA1 (heat shock protein 90 alpha family class A member 1)
- RPL37A (ribosomal protein L37a)
- RB1CC1 (RB1 inducible coiled-coil 1)
- EEF2 (eukaryotic translation elongation factor 2)
- RPS3 (ribosomal protein S3)
- COPA (coat protein complex I subunit alpha)
- TJP1 (tight junction protein 1)
- RPS17 (ribosomal protein S17)
- ACTN1 (actinin alpha 1)
- CTBP2 (C-terminal binding protein 2)
- SFTPA2 (surfactant protein A2)
- ANKRD11 (ankyrin repeat domain 11)
- DOCK5 (dedicator of cytokinesis 5)
- USP36 (ubiquitin specific peptidase 36)
- MACF1 (microtubule actin crosslinking factor 1)
- TBC1D8 (TBC1 domain family member 8)
- HERC4 (HECT and RLD domain containing E3 ubiquitin protein ligase 4)
- NR4A2 (nuclear receptor subfamily 4 group A member 2)
- DSCAM (DS cell adhesion molecule)
- FLNA (filamin A)
- NDRG1 (N-myc downstream regulated 1)
- CHD1 (chromodomain helicase DNA binding protein 1)
- NIPBL (NIPBL cohesin loading factor)
- MYH9 (myosin heavy chain 9)
- AKAP13 (A-kinase anchoring protein 13)
- SON (SON DNA and RNA binding protein)
- PMEPA1 (prostate transmembrane protein, androgen induced 1)
- KTN1 (kinectin 1)
- HNRNPC (heterogeneous nuclear ribonucleoprotein C)
- PCBP2 (poly(rC) binding protein 2)
- FAM107B (family with sequence similarity 107 member B)
- HNRNPA1 (heterogeneous nuclear ribonucleoprotein A1)
- AATF (apoptosis antagonizing transcription factor)
- EPG5 (ectopic P-granules 5 autophagy tethering factor)
- ATP11A (ATPase phospholipid transporting 11A)
- ELL2 (elongation factor for RNA polymerase II 2)
- SRRM2 (serine/arginine repetitive matrix 2)
- BIRC6 (baculoviral IAP repeat containing 6)
- ARHGAP26 (Rho GTPase activating protein 26)
- PSME4 (proteasome activator subunit 4)
- ATF4 (activating transcription factor 4)
- EIF5 (eukaryotic translation initiation factor 5)
- GOLGA4 (golgin A4)
- RPS12 (ribosomal protein S12)
- RCOR1 (REST corepressor 1)
- CTNND1 (catenin delta 1)
- KIF5B (kinesin family member 5B)
- EPAS1 (endothelial PAS domain protein 1)
- TPI1 (triosephosphate isomerase 1)
- MYO1E (myosin IE)
- STRN3 (striatin 3)
- NFAT5 (nuclear factor of activated T cells 5)
- GOLGB1 (golgin B1)
- MSN (moesin)
- PPP6R3 (protein phosphatase 6 regulatory subunit 3)
- BMP6 (bone morphogenetic protein 6)
- GDI2 (GDP dissociation inhibitor 2)
- RICTOR (RPTOR independent companion of MTOR complex 2)
- WWOX (WW domain containing oxidoreductase)
- MAP4K4 (mitogen-activated protein kinase kinase kinase kinase 4)
- DNAJC5 (DnaJ heat shock protein family (Hsp40) member C5)
- EIF4G2 (eukaryotic translation initiation factor 4 gamma 2)
- GLS2 (glutaminase 2)
- CCNY (cyclin Y)
- EXT1 (exostosin glycosyltransferase 1)
- INTS6 (integrator complex subunit 6)
- RPL31 (ribosomal protein L31)
- PPIG (peptidylprolyl isomerase G)
- UQCRB (ubiquinol-cytochrome c reductase binding protein)
- MED13 (mediator complex subunit 13)
- PTPRJ (protein tyrosine phosphatase receptor type J)
- MCL1 (MCL1 apoptosis regulator, BCL2 family member)
- HLA-A (major histocompatibility complex, class I, A)
- ARFGEF1 (ARF guanine nucleotide exchange factor 1)
- NLK (nemo like kinase)

Decreased expression (100):
- GAPDH (glyceraldehyde-3-phosphate dehydrogenase)
- TXNRD1 (thioredoxin reductase 1)
- TFPI2 (tissue factor pathway inhibitor 2)
- IGF2 (insulin like growth factor 2)
- HSPA5 (heat shock protein family A (Hsp70) member 5)
- GRAMD1B (GRAM domain containing 1B)
- PABPC1 (poly(A) binding protein cytoplasmic 1)
- ERO1A (endoplasmic reticulum oxidoreductase 1 alpha)
- ACTG1 (actin gamma 1)
- FTL (ferritin light chain)
- TM4SF1 (transmembrane 4 L six family member 1)
- IER3 (immediate early response 3)
- VIM (vimentin)
- SLC2A3 (solute carrier family 2 member 3)
- S100A10 (S100 calcium binding protein A10)
- CXCL8 (C-X-C motif chemokine ligand 8)
- POTEF (POTE ankyrin domain family member F)
- RPL19 (ribosomal protein L19)
- TMEM123 (transmembrane protein 123)
- CAVIN1 (caveolae associated protein 1)
- RTN4 (reticulon 4)
- PTMA (prothymosin alpha)
- HDAC9 (histone deacetylase 9)
- PTP4A1 (protein tyrosine phosphatase 4A1)
- KPNB1 (karyopherin subunit beta 1)
- S100A6 (S100 calcium binding protein A6)
- MAP1LC3B (microtubule associated protein 1 light chain 3 beta)
- PKM (pyruvate kinase M1/2)
- TPM4 (tropomyosin 4)
- TOP2A (DNA topoisomerase II alpha)
- LANCL1 (LanC like glutathione S-transferase 1)
- RAD21 (RAD21 cohesin complex component)
- SRGN (serglycin)
- SLC38A1 (solute carrier family 38 member 1)
- USP3 (ubiquitin specific peptidase 3)
- AK1 (adenylate kinase 1)
- ANKRD28 (ankyrin repeat domain 28)
- YWHAE (tyrosine 3-monooxygenase/tryptophan 5-monooxygenase activation protein epsilon)
- BABAM2 (BRISC and BRCA1 A complex member 2)
- NQO1 (NAD(P)H quinone dehydrogenase 1)
- SEMA3A (semaphorin 3A)
- RPLP0 (ribosomal protein lateral stalk subunit P0)
- NAMPT (nicotinamide phosphoribosyltransferase)
- IGFBP4 (insulin like growth factor binding protein 4)
- RHOA (ras homolog family member A)
- BICC1 (BicC family RNA binding protein 1)
- CYP1B1 (cytochrome P450 family 1 subfamily B member 1)
- RPL8 (ribosomal protein L8)
- TUBB (tubulin beta class I)
- NCOA7 (nuclear receptor coactivator 7)
- MTHFD1L (methylenetetrahydrofolate dehydrogenase (NADP+ dependent) 1 like)
- TFPI (tissue factor pathway inhibitor)
- PDIA3 (protein disulfide isomerase family A member 3)
- CD99 (CD99 molecule (Xg blood group))
- SCD (stearoyl-CoA desaturase)
- HSP90B1 (heat shock protein 90 beta family member 1)
- RPL4 (ribosomal protein L4)
- BHLHE40 (basic helix-loop-helix family member e40)
- GNAS (GNAS complex locus)
- YWHAZ (tyrosine 3-monooxygenase/tryptophan 5-monooxygenase activation protein zeta)
- DEK (DEK proto-oncogene)
- PFDN2 (prefoldin subunit 2)
- LOC112694756 (uncharaterized LOC112694756)
- THBS1 (thrombospondin 1)
- RHEB (Ras homolog, mTORC1 binding)
- PYGL (glycogen phosphorylase L)
- PTGS2 (prostaglandin-endoperoxide synthase 2)
- KHDRBS1 (KH RNA binding domain containing, signal transduction associated 1)
- EIF3H (eukaryotic translation initiation factor 3 subunit H)
- FGB (fibrinogen beta chain)
- ITGB1 (integrin subunit beta 1)
- ANLN (anillin, actin binding protein)
- MORF4L1 (mortality factor 4 like 1)
- ECT2 (epithelial cell transforming 2)
- ANXA2 (annexin A2)
- VDAC1 (voltage dependent anion channel 1)
- RPS5 (ribosomal protein S5)
- CYRIB (CYFIP related Rac1 interactor B)
- AHR (aryl hydrocarbon receptor)
- NEGR1 (neuronal growth regulator 1)
- MKLN1 (muskelin 1)
- ATP5F1B (ATP synthase F1 subunit beta)
- KHDC4 (KH domain containing 4, pre-mRNA splicing factor)
- CHN1 (chimerin 1)
- SLC38A2 (solute carrier family 38 member 2)
- SLC7A11 (solute carrier family 7 member 11)
- MAP3K20 (mitogen-activated protein kinase kinase kinase 20)
- ETS1 (ETS proto-oncogene 1, transcription factor)
- SEMA3C (semaphorin 3C)
- DST (dystonin)
- TAGLN2 (transgelin 2)
- CAPZA2 (capping actin protein of muscle Z-line subunit alpha 2)
- CFLAR (CASP8 and FADD like apoptosis regulator)
- RPS21 (ribosomal protein S21)
- LAPTM4A (lysosomal protein transmembrane 4 alpha)
- PLEKHB2 (pleckstrin homology domain containing B2)
- UPP1 (uridine phosphorylase 1)
- MIS18BP1 (MIS18 binding protein 1)
- FGG (fibrinogen gamma chain)
- CAPZA1 (capping actin protein of muscle Z-line subunit alpha 1)
